Organism: Mus musculus
Source: Enrichr library HDSigDB Mouse 2021
Set type: gene signatures collected for Huntington's disease research
Resource: https://www.hdinhd.org/

Genes (466):
Cnst, Bcl2, Cntn5, Bsg, Ap3s1, Midn, Gnas, Rgcc, Rpl35a, Slc4a4, Rps25, Calu, Akap9, Bcar3, Tlk2, Fut8, Tspan7, Rpl23, Ptpn12, Eef2, Cdc42ep3, Arf1, Eci3, Cyb5b, Setd2,
Tmem59, R3hdm2, Map4, Safb2, Zfyve9, Tmem245, Ubr1, Arhgdia, Coxfa4, Rps16, Ift20, Ccnt1, Gcnt2, Rasgrp3, Ube2o, Zhx3, Slc30a1, Csad, Cst3, Fermt2, Timp3, Klf7, Chchd10, Actb, Aph1a,
Nemf, Pde10a, Ndrg1, Psap, Psme1, Vapb, Shroom2, Cttnbp2, Snx3, Aplp2, Ptprf, Rpl24, Rpl6, Npas2, Tnrc6a, Ctnna1, Ckb, Hdac9, Rrp1, Tspan13, Bdp1, Stag1, Tab2, Arhgap32, Rab18,
Arpc1a, Rasal2, Lrrn3, Fam20a, Nfkbia, Ptprr, Ptpra, Sorbs1, Zbtb7a, Ndufa2, Cldn11, Ddx3x, Klf9, Ptk2b, Skil, Sh3bp4, Hnrnph3, Lbr, Cbx3, Prkd1, Arhgap29, Shank3, Srpk2, Ppfibp1, Alcam,
Wnk1, Nedd9, Kctd3, Abcg2, Ltbp4, Rpl26, Coro2b, Tm6sf1, Slc7a1, Bmpr2, Dot1l, Rpl3, Uchl5, Mtdh, Id3, Taf1, Thsd7a, Golga4, Myl6, Fau, Rps8, Rhoa, Rps23, Arl2bp, Nufip2,
Gatm, Ablim2, Col4a1, Alas1, Erbin, Hsp90ab1, Rabep1, Qtman, Nt5c2, Clu, Junb, Rassf8, Magi3, Pdlim5, Tbc1d4, Zfp36l1, Rps3, Ube2d3, Tox4, Adcy5, Tbc1d23, Odf2, Apoe, Rhob, Fam219b,
Cmss1, Epb41l2, Isyna1, Arid4b, Grm3, Ly6e, Cltc, Itfg1, Gpd2, Phf3, Rsf1, Fbxl3, Jun, Gsk3a, Macf1, Actn4, Sparcl1, Akap13, Psmd8, Zfx, S100a13, Rcor1, Senp6, Mxd4, Scn4b,
Chgb, Cfdp1, Golgb1, Rps5, Gnb1, Cobll1, Mobp, Kdm6a, Fli1, Jund, Mcl1, Rab2a, Btbd7, Eogt, Kif13a, Hlf, Pnkd, Mprip, Nol11, Dcun1d2, Per1, Arf5, Foxn3, Ccdc88a, Ssrp1,
Wasf2, Ghitm, Sesn3, Rps10, Tsc22d1, Plcg1, Tmem50a, Pomp, Tma7, Zmym5, Fnbp1l, Prpf8, Itih5, Vcf1, Myo18a, Susd6, Asap1, Larp4b, Nfic, Ece1, Amfr, Nras, Mal, Cnot7, Kdelr1,
Ywhab, Cdc42bpb, Ptn, Cttnbp2nl, Lrrk2, Tamalin, Golga2, Slc2a1, Agfg1, Calm1, Sipa1l3, Tmsb4x, Clic4, Zbtb20, Penk, Rps27a, B2m, Ankrd13a, Bbs7, B4galt1, Eif4b, Arglu1, Med13, Itpkb, Tmco1,
Nxn, Ankrd13c, Irf2bpl, Nova2, Rab1a, Canx, Mbtd1, Arhgap31, Sf3b1, Ppp1cb, Nol7, Uqcrq, Rps15, Cdk14, Nutf2, Srsf5, Phkb, Tmed9, Plec, Rapgef1, Prkag2, Akap8l, Zdhhc18, Gtf2i, Zfp957,
Rapgef4, Dennd5b, Brd1, Stxbp6, Sppl2a, Ndufb9, Hnrnpl, Ttr, Phf21a, Ccnyl1, Ctnnb1, Rpsa, Rab5c, Gnai2, Crip2, Tbck, Sesn1, Slc6a1, Ccdc141, Mphosph8, Plpp6, Ppp1r2, Aida, Mier1, Atp6v1g1,
Rps4x, Dlc1, Ptma, Jam2, Anapc1, Gstm2, Dynll1, mt-Co1, Camk2n1, Tsc22d3, Ccny, Rbm39, Wipf1, Rpl34, Dusp16, Pafah1b1, Mtss1, Capn2, Chst11, Csde1, Podxl, Msn, Ppp2r5a, Efr3b, Nr6a1,
Ppp1r11, Pcp4l1, Garre1, Afap1l1, Ywhaz, Spred2, Srsf7, Slc25a4, Atp6v0b, Ndn, Jcad, Pgam1, Dync1li2, Kank3, Slc25a3, Slc6a6, Net1, Psmc3, Rpl18, Ier5, Btaf1, Srrm2, Rpn1, Lrp10, Abcf1,
Ppard, Epc1, Irak1, Akap12, Zkscan3, Ddx17, Selenok, Mapk14, Ube2m, Insr, Cacna1e, Dusp3, Atox1, Itga6, Sparc, Rgs4, Ssb, Sox13, Ints8, Cap1, Tead1, Picalm, Birc6, Sptan1, Tcf7l2,
Anxa3, Atf2, mt-Nd1, Cdk13, Serbp1, Tmem158, Rps6, Tor1aip1, Ubc, Larp1, Slc25a5, Zc3h7a, Sirt2, Luzp1, Ppp1r15b, Tmbim6, Ndrg4, Gabpb1, Mcmbp, Plp1, Map3k20, Niban2, Bcas3, Prkar2b, Iqsec2,
Gnaq, Plekhh2, Fbxo11, Cox6a1, Cebpg, Pias1, Tspan9, Kansl1l, Stim1, Zmynd11, Gls, Ryk, Serf2, Ak3, Sarnp, Lsm6, Adk, Cables1, Svil, Exoc6b, Gpr88, Higd1a, Rgs9, Dusp11, Sumo2,
Hivep2, Gucy1a1, Slc1a1, Slx4ip, Socs5, Lrrc41, Vps36, Hspa8, Vmp1, Selenop, Sema7a, Impdh1, Rnf19a, Notch1, Rpl28, Ptms, Pdp1, St6galnac5, Tbc1d12, Ssh1, Ndufc2, Inf2, Ywhah, Cope, Sap30bp,
Eif4h, Tceal9, Brd2, Myl12b, Mafg, Setd7, Scaf11, G3bp1, Ccser2, Rpl27a, Hnrnpf, Spats2, Cnbp, Gabarapl1, Aco2, Rab22a

Gene list: Genes Down-Regulated In Endothelial Cells Of zQ175DN Vs WT PMID32681824
Study: PMID:32681824
